Gene list: BRD-K96671994
Species: Homo sapiens
Database: Harmonizome dataset LINCS L1000 CMAP Chemical Perturbation Consensus Signatures
Set type: small molecule perturbation
Association: gene-small molecule associations by differential expression of gene following small molecule perturbation
Measurement: gene expression by L1000 assay

Increased expression (241):
ZNF208, ZBED1, MDC1, SMARCA4, UBE2Z, RPS6KC1, DNAJB12, EVC, SETD4, ZNF318, CRTC3, BAZ2B, PBRM1, ZMYM3, XPO1, RABGGTA, RBM6, TECPR2, STS, MAP3K4, ZFP64, USP22, EOGT, ECPAS, CREBBP,
ADAR, DROSHA, ZNF37BP, VPS37C, PIEZO2, BICRAL, NOTCH2, AARS1, RNF111, CTPS2, MAPK1IP1L, NSMAF, ZNF638, ZBTB3, ALMS1, MGAM, NOTCH2NLA, TYK2, PARP2, CLOCK, CCL15, UBE2C, KAT7, MTMR3, IBTK,
FHOD3, PKD2, ZNF266, MLPH, E2F3, APOL6, PPP1R26, NEK4, MAML1, TNFRSF9, SLC7A1, FAF2, AREL1, PATZ1, SETD1B, CNNM3, ST7, ARHGEF12, DOP1A, PHLPP1, PNPLA4, KHNYN, EXD2, ZNF606, RMND5B,
CHD3, WDR6, MDN1, C2orf42, HERC2, COBLL1, TSBP1, ME3, LARS2, SYNRG, MAP3K5, LANCL2, NCOA1, TRIM68, IL20RA, SLC38A10, EBI3, ZFYVE26, KEAP1, UBE4A, DESI1, EZH1, QRICH1, ZC3H11A, SMARCA2,
S100PBP, TULP4, SKIC2, GOLGA1, DNAJC13, ZC3H14, BRD3, PF4, ADARB1, PSME3, AUTS2, CPSF4, RNPEP, PPP4R1, FOSL2, SLC22A3, CASC3, ALG13, NSD1, KLHL3, EIF4ENIF1, SMG7, OTUD4, POMZP3, ABCC4,
ZNF45, TRAF3, ZBTB40, WDR44, ZNF142, IQCE, MCM3AP, FLOT1, SETDB1, CAPRIN2, TRMT1L, MTOR, DNAJC16, SAP30L-AS1, NCSTN, ZFX, HERC1, SHLD2, PSG3, SMC1A, GOSR1, DNMT3B, SMAD2, BLTP3B, RBM23,
ATRX, UBP1, ZNF337, CCPG1, GRK4, CPSF7, POLD3, FOXN3, AMACR, TSC1, SAYSD1, ZNF112, GPATCH2, RBM41, AMOTL2, FEN1, DOCK9, CAMSAP1, EIF3G, BRWD1, TRAPPC12, ATF7IP, HPS4, KDM3B, CYP7B1,
CCN3, HSPA1L, PTPN9, ALDH5A1, NCAPD3, HNRNPU, OBSL1, SUPT16H, CTCF, CDC42EP3, MEPCE, NSD2, HEATR6, PPM1H, FOXJ3, FOXJ2, ZNF764, PRKX, ZNF84, NUDT13, TRIM26, SGPL1, TUG1, DENND4B, KIF2C,
TRIM29, ZNF141, HECTD4, CELSR2, ANKRD26, XPO7, NF1, MCM9, ANGEL2, IL18R1, DDRGK1, SLC12A6, MLLT3, G3BP1, TRPC1, EGFR, SEC16A, MAN2C1, GDF3, LRRC15, CDK13, AGO1, GEMIN4, DCAF8, TOPBP1,
BABAM2, FBXO7, YLPM1, KANK1, TBC1D13, NANOG, UBR4, CEP68, RBMX, MAP2K4, TBC1D5, OXCT1, SCRN1, PLEKHA5, TMEM109, SLCO1B3

Decreased expression (197):
LY6H, MAGOH, CFAP20, ITM2C, IFT57, LLGL2, MT1E, ADK, PITPNM1, GABRD, RAB5C, CAPZB, NDUFAB1, ISOC2, RASGRP2, CXCR5, MPC2, GCK, KCNG1, SLC8A2, CCNH, ASIC4, ZFP36, REM1, PPP4C,
CA7, NXPH4, GUK1, MEG3, KRT20, OPRL1, EFNB1, ATP5MC3, AHDC1, RAB31, DGKG, EDN3, PSMA7, RETN, CCNC, DPM1, CBX4, GPR20, GINS4, DSTN, CD164, BAALC, ADAMTS12, NOVA2, PDE6D,
LSM1, DOC2B, GFI1, GAL, PDSS1, LAMTOR5, FHL1, LAIR1, KMT5A, HAND2-AS1, GMFG, RAB40B, ADAM15, HIVEP3, ZNHIT1, CA4, AKR1A1, RGS19, EMILIN1, U2AF1, MGST3, POLR2C, MRPS22, MYCBP, TUBA1B,
ARL3, IFT20, GET1, IFT52, PRDM12, CDK5, CLDN17, CIAO2B, EMC8, GFOD2, COX5B, RGS10, PCDHGB6, OSTF1, TSPAN7, KLF6, USP13, AMH, KREMEN2, AGRP, RER1, FSHB, SLC6A7, SOSTDC1, MAB21L2,
STON1, DPF3, PSMD9, RBMS1, METRN, MXD4, LYVE1, ABCG2, MDH1, CALB2, ARHGDIG, HIF3A, ILKAP, LDB1, PFDN6, NECAP2, RPA3, NAB2, CRYBA4, ATP5F1C, RPAIN, CALD1, NPM3, HHEX, ARPC5L,
PXMP2, NOLC1, ARRB2, CLCN2, ETS1, LSM14B, CALML4, AP1S1, KLK5, NDUFB3, GDPD2, UQCRC2, MIS18A, MEP1A, CARHSP1, CALU, SDF4, RAMP1, PDCD1, VGF, PSPN, ACE, GRIN2C, SDF2, MARCHF3,
EDN1, UQCR11, AK2, MYO15A, SIT1, DLX2, STAT3, NKX3-2, MAPK3, GRK2, HOXC5, HAND1, TRIM9, DNAJA2, NDUFB6, RAB35, CREG1, PLK3, GNAI3, ABHD17A, GABARAPL2, MEP1B, ARMCX3, BCCIP, RPS6KB2,
IMPG2, CETN2, CLDN5, SIVA1, SDC3, DGCR6L, AAMP, DOK3, NTAN1, DAD1, DUSP1, DLST, TRAF4, SECTM1, HYAL2, DDOST, PRSS3, TMT1A, GRHPR, SELENOT, SPTB, DNAJC7
